Gene set: AE-34-SK19_1uM
Species: Homo sapiens
Database: Harmonizome dataset NIBR DRUG-seq U2OS MoA Box Gene Expression Profiles
Description: Dose=1uM, 3-{[(5-Chloro-3-methyl-1-benzothien-2-yl)sulfonyl]amino}benzoic acid, 6-Phosphofructo-2-Kinase/Fructose-2,6-Biphosphatase 3 (PFKFB3) Inhibitors targeting PFKFB3, PFKFB4 (Novartis, 56941306)
Link: https://pubchem.ncbi.nlm.nih.gov/compound/56941306
Set type: drug perturbation
Association: gene-drug perturbation associations by differential expression of gene following drug perturbation
Measurement: gene expression by RNA-seq

Increased expression (6):
RNASEK RNPS1 MIPEP NT5DC2 RPS28 LAMC1

Decreased expression (5):
ANAPC11, SLC20A1, MAPK8IP1, TP53RK, FPGS
